Gene list: CPC006 HCC515 6H-BRD-K56411643-10.0
Species: Homo sapiens
Database: Enrichr library LINCS L1000 Chem Pert
Set type: genes differentially expressed after treatment with a drug or compound
Resource: https://clue.io/

Up-regulated or higher (108):
HEMK1, PCLAF, NUDT21, IRS4, MLEC, TLCD3A, NR0B1, TMEM258, PTK2B, RITA1, NPBWR2, CENPC, REEP5, ARL6IP1, PRAF2, TANK, RARB, ST3GAL6, IGHM, CEP76, BSPRY, AASS, ITGB3, PHGDH, CLCNKB,
PAX4, DICER1, PSMA2, ASB4, NREP, COPZ2, CPD, CACNA1B, BATF, EDA, KHDRBS1, ANXA2P2, ZNF586, ATG13, PDGFRA, PMPCA, CCL25, TBC1D1, DUSP5, ANXA2P1, CD93, ITGB5, CD44, PLCE1, C2orf68,
ATP2A3, HNF4G, HSP90B1, OR10H2, HSPH1, GCLC, FBXL12, CEP104, FCER1G, ATP6V0E1, RAD50, NOTCH1, ITPR1, DGCR11, GPR107, ITGA4, BAX, DVL1, KATNA1, INF2, PMP22, BTF3P11, LAP3, KIRREL1, PPCDC,
MELK, HTATSF1, PNLIPRP2, LMX1B, JPT2, C5, NR0B2, KIF17, CA14, UTP14A, CYLD, NR2F6, PTN, APEH, GRN, EPS8, CHAC1, RAB3GAP1, DSG2, AK2, TRIM13, GTF2H3, PKLR, BTBD7, PARD3,
REG1CP, HOMER2, KANSL1L, CALM3, RBMS1, KLHL21, CHD8, ATP1B2

Down-regulated or lower (125):
AAK1, ABCC5, ABCC6, ABCC8, ABLIM1, ACO2, ADAMTS2, ADAMTS7, ADK, ALDH6A1, AMBN, ANO2, AOAH, AP3S2, APOA1, AQP7, ARHGAP33, ARHGAP35, ARID1A, ARID3B, ASAP3, ASMT, ASPH, ATF4, ATF7IP,
ATP2B1, ATXN7L1, B4GALT1, B4GALT7, BEND5, BLMH, BLNK, BLOC1S1, BMP7, BMP8B, BNIP3L, BUB1, CA4, CACNB1, CALM1, CALU, CASP10, CCN2, CCNL2, CCT8L2, CD53, CD55, CDC42EP4, CDC6, CDKN1C,
CHD3, CHL1, CHP2, CHRNG, CLDN11, CLINT1, CNOT4, COG4, COL4A3, COMMD8, COMT, COPS8, CPNE6, CPS1, CRB1, CRYZL1, CTTN, DAPK3, DAXX, DDX27, DKK3, DLGAP1, DNTTIP2, EGFR, EIF2B3,
EIF4B, ELSPBP1, EPB41L1, ERLIN2, FAM13A, FERMT2, FMO2, FOXG1, FXYD6, GFPT1, GHITM, GLRX, GNAS, GNAT1, GPAA1, GSTZ1, GTF2E2, H2BC8, HBB, HCN2, HDAC6, HESX1, HOXA6, HPCAL4, HROB,
HTR3A, ICAM1, IDH2, IPO9, ISL1, KIF20A, LPGAT1, LSR, MTCL1, MYO10, NOX4, NPEPL1, NR2C2, NR2E1, PCM1, PDE4DIP, PIK3R4, RASA1, RPN1, RRN3, SMNDC1, STAT5B, TAT, TEAD3, TP53BP1
